Gene list: CPC016 HT29 6H-n-benzylnaltrindole hydrochloride-10.0
Species: Homo sapiens
Database: Enrichr library LINCS L1000 Chem Pert
Set type: genes differentially expressed after treatment with a drug or compound
Resource: https://clue.io/

Up-regulated or higher (27):
- ATXN7L1 (ataxin 7 like 1)
- BRCA2 (BRCA2 DNA repair associated)
- ADH5 (alcohol dehydrogenase 5 (class III), chi polypeptide)
- DLGAP4 (DLG associated protein 4)
- CACYBP (calcyclin binding protein)
- ACRV1 (acrosomal vesicle protein 1)
- EPB41L1 (erythrocyte membrane protein band 4.1 like 1)
- DHRS2 (dehydrogenase/reductase 2)
- NOTCH1 (notch receptor 1)
- PLXNA1 (plexin A1)
- C5 (complement C5)
- BATF (basic leucine zipper ATF-like transcription factor)
- B3GALT1 (beta-1,3-galactosyltransferase 1)
- CBFA2T2 (CBFA2/RUNX1 partner transcriptional co-repressor 2)
- CIB2 (calcium and integrin binding family member 2)
- ASGR2 (asialoglycoprotein receptor 2)
- EP400 (E1A binding protein p400)
- ARHGAP28 (Rho GTPase activating protein 28)
- CA12 (carbonic anhydrase 12)
- DSG2 (desmoglein 2)
- ZZEF1 (zinc finger ZZ-type and EF-hand domain containing 1)
- NAXD (NAD(P)HX dehydratase)
- SIKE1 (suppressor of IKBKE 1)
- SSTR3 (somatostatin receptor 3)
- CLPX (caseinolytic mitochondrial matrix peptidase chaperone subunit X)
- ZRSR2 (zinc finger CCCH-type, RNA binding motif and serine/arginine rich 2)
- SLC22A1 (solute carrier family 22 member 1)

Down-regulated or lower (17):
AFF1, BRD3OS, CCDC25, DTNA, EXT1, HAVCR1, HTR5A, HUNK, LDB3, LMO4, NPR2, NR0B1, NR0B2, PDE4DIP, TBPL1, TGM3, WASHC3
